Set: CPC006 RMUGS 6H-BRD-K05649647-20.0
Species: Homo sapiens
Database: Enrichr library LINCS L1000 Chem Pert
Set type: genes differentially expressed after treatment with a drug or compound
Resource: https://clue.io/

Up-regulated or higher (61):
ABCC5, ADCY2, ADH5, AHR, AKAP13, AMDHD2, ANP32A, AOX1, ARHGAP25, ASB4, ASRGL1, ATG12, B3GALT4, BABAM2, BLOC1S1, BNIP3L, C2CD5, C5, C6orf62, CA14, CBLL1, CCDC93, CCKBR, CCL25, CCN2,
CDH3, CENPN, CMPK1, COG7, COMMD8, CPNE3, CROCC, DNAH9, ELAC2, EPOR, GAA, GRID2, HRC, IFNA2, INTS9, JUN, KIF2C, LAMB1, MSX1, MVB12B, NCAPD3, NCR1, NR0B2, NUP214, PAGR1,
PHF3, PLIN3, RAC2, RAD50, RTN3, SLC27A3, SMNDC1, STK38, TAF1A, UBQLN2, ZNF821

Down-regulated or lower (54):
- ADRB3 (adrenoceptor beta 3)
- AGER (advanced glycosylation end-product specific receptor)
- ARID3B (AT-rich interaction domain 3B)
- ARL2BP (ARF like GTPase 2 binding protein)
- ATP6V0C (ATPase H+ transporting V0 subunit c)
- ATP8B2 (ATPase phospholipid transporting 8B2)
- B9D2 (B9 domain containing 2)
- CCNL2 (cyclin L2)
- CEP72 (centrosomal protein 72)
- COPZ2 (coat protein complex I subunit zeta 2)
- CORO1A (coronin 1A)
- CUL4B (cullin 4B)
- CXXC1 (CXXC finger protein 1)
- DCAF8 (DDB1 and CUL4 associated factor 8)
- DHRS2 (dehydrogenase/reductase 2)
- DICER1 (dicer 1, ribonuclease III)
- DNAH17 (dynein axonemal heavy chain 17)
- DYNC1LI2 (dynein cytoplasmic 1 light intermediate chain 2)
- EDA2R (ectodysplasin A2 receptor)
- EML3 (EMAP like 3)
- EPRS1 (glutamyl-prolyl-tRNA synthetase 1)
- FASTKD5 (FASTK mitochondrial RNA regulator 5)
- GORASP2 (golgi reassembly stacking protein 2)
- HFE (homeostatic iron regulator)
- HLTF (helicase like transcription factor)
- HSPG2 (heparan sulfate proteoglycan 2)
- HSPH1 (heat shock protein family H (Hsp110) member 1)
- IDUA (alpha-L-iduronidase)
- IGFBP1 (insulin like growth factor binding protein 1)
- ITSN1 (intersectin 1)
- LHX1 (LIM homeobox 1)
- LILRB3 (leukocyte immunoglobulin like receptor B3)
- MIA2 (MIA SH3 domain ER export factor 2)
- MYDGF (myeloid derived growth factor)
- NPAS2 (neuronal PAS domain protein 2)
- NPEPL1 (aminopeptidase like 1)
- NR2E3 (nuclear receptor subfamily 2 group E member 3)
- NRXN2 (neurexin 2)
- PCLAF (PCNA clamp associated factor)
- PKLR (pyruvate kinase L/R)
- PPIA (peptidylprolyl isomerase A)
- PPP1R14B (protein phosphatase 1 regulatory inhibitor subunit 14B)
- PREPL (prolyl endopeptidase like)
- PSMC6 (proteasome 26S subunit, ATPase 6)
- PTPN21 (protein tyrosine phosphatase non-receptor type 21)
- PVALB (parvalbumin)
- PVR (PVR cell adhesion molecule)
- REEP4 (receptor accessory protein 4)
- RGS5 (regulator of G protein signaling 5)
- RPA1 (replication protein A1)
- RPL18 (ribosomal protein L18)
- RREB1 (ras responsive element binding protein 1)
- SOX11 (SRY-box transcription factor 11)
- ZNF586 (zinc finger protein 586)
